Organism: Homo sapiens
Source: Harmonizome dataset LINCS L1000 CMAP Chemical Perturbation Consensus Signatures
Set type: small molecule perturbation
Association: gene-small molecule associations by differential expression of gene following small molecule perturbation
Measurement: gene expression by L1000 assay

Increased expression (308):
ASCC3, TCP11, BRDT, L1TD1, CRISP2, HECW1, ATG3, OTUD4, DPP4, CHRM3, MCF2, G6PC1, LRRC8D, CNPY3, SLAMF7, FBXW11, LPAL2, GPR176, TSBP1, PLXNC1, SLCO1B1, INSL3, CALB1, PDHA2, NECTIN3,
BICRAL, FHOD3, KCNMB2, PRM1, HOXD1, SLITRK3, CYP3A7, F13B, ANGPTL3, SLC17A1, MEST, CX3CR1, INTS7, RAP1A, NAT8B, LIN28A, UTF1, ONECUT1, DPPA4, USP32P2, NBR1, SLC12A6, ADRB2, REXO5, UBQLN3,
KLKB1, TMEM35A, NEFH, PRKCI, ODF1, FCGR3B, ARHGAP28, RTN2, USP32, LECT2, PRKACA, APOL6, NR1H2, DPYS, KCNH6, CHAC1, CRHBP, ENTPD5, ADGRE3, CSNK1G1, NRG1, BCAT2, HCN2, POLD3, SP4,
CACNA2D3, TRPM1, POLR3B, NANOG, DPYD, ADAR, IL15, SLC38A2, EBI3, KNG1, FSCN3, TRAPPC8, TULP2, GRK4, CYLC2, SLCO3A1, RSF1, C6orf62, AGL, CCNA1, ACRV1, PHACTR1, HTR2C, DHX15, ACP3,
MIA2, GDF3, RAD17, DMXL1, PLG, SLC22A8, RPS6KC1, LIMK2, TSPAN12, PDE5A, CLDN16, FUT8, B3GALT2, CCDC198, CYP17A1, STS, RAPGEF4, MYO1F, KPNA2, AFM, IBTK, AKAP6, PARM1, BHMT, RSPH6A,
KCNB2, FUT1, SOX3, AMIGO2, CD47, EIF4G2, SRY, GLS2, SKIC3, PCGF3, NMNAT2, GLYAT, NEK1, S100PBP, IZUMO4, SLC35A5, SMCP, USP1, GALNT8, SYN3, RAP2B, CHRM2, UPB1, MROH7, TES,
LRTM1, SPG21, SOS2, SH3TC2, MORF4L1, CEP55, POU5F1P3, KIAA0232, PLPPR4, POU5F1B, SORL1, CMA1, BTF3P11, ADAM23, FBXO24, VCAM1, NXF3, ST7L, STK10, SLC17A6, RAD21, PRKAR1A, OTC, RAD51, ADH6,
SMC1A, MAP3K5, UQCRB, ADH5, FBXW2, RUNX1T1, CXCR2, ELAVL2, FBXO28, G3BP1, CTNNA3, ASS1, SLC38A4, TLR7, CYP4A11, ZFR2, CSDC2, LDHAL6B, FGL2, CSTF3, ALDH7A1, ROBO1, GSTA3, OR2J3, TRIM22,
LMNB1, SYCP1, PDZRN4, MAML1, SLC7A2, ZNF544, SLITRK5, PEX5L, AOX1, CLDN11, OVGP1, KIF2C, TRPC3, PTPRG, RABIF, PPP2R2B, CCDC47, CAPZA1, RPGRIP1, GADD45A, SLC34A1, ADCYAP1, ATG10, RGN, TMEM53,
PGK2, BPNT1, GNAT2, UBE2J1, APOM, TASL, UGT2B4, GBP1, PLSCR2, PRAMEF12, TRIM37, CPT2, HNRNPR, ADGRL2, PLEK, UPK3B, RBM22, ART4, AFP, AADAC, HNRNPU, GABRA3, SUPV3L1, MED13L, CNOT6,
FGFR4, TAS2R16, USP48, ALDH3A2, SMC3, APOBEC2, MGST2, CD300A, CFHR4, KHDRBS2, RASSF8, PACC1, TNFSF4, SLCO1B3, N4BP1, VNN2, BCHE, FOXRED2, GATM, HNRNPA2B1, H2AP, KCNK3, PPP2CA, CER1, KCNA1,
PCYOX1L, GFRA4, ZIC3, SCN9A, TBC1D29P, IL37, MKKS, ADGRA2, GPC5, EXT1, PSG3, PRDM5, AVEN, DDX4, TNNI3K, NAV3, TAF2, CRP, HNRNPH3, ST6GALNAC5, OR6A2, NSD1, CKAP2, PRAMEF10, ATP5PB,
ST8SIA3, UNC93A, SLC16A2, RCAN2, PPT1, SLC12A1, DNAJC13, SLC35E2B

Decreased expression (174):
MSX1, RETREG1, PHYH, CA8, RAMP1, CIB1, SLC22A5, ATP6V1F, GALNT12, SLC26A10P, NMB, IQCK, FGFR1, SPP1, RNFT2, CLDN4, IFT52, GPR162, DGUOK, CD9, GJA4, RETSAT, MZT2A, PLCG1, PLEKHA1,
CAMK1D, PPP4C, UCKL1, RAB5IF, CLUHP3, STK26, CDK5, SH2D1A, EDN3, CLMN, PSD3, TGFA, ECHDC3, OSGIN2, PDCD6, ISG20, SPHK1, REPS1, EZH2, KLHL27, LEF1, CHCHD2, PIGH, SCAF4, POR,
DEF8, NRN1, PNLIPRP1, CRIP1, NDUFB2, HPCAL1, PRDM13, SLIT1, RALY, TPPP, LAMA1, RAB25, ACTR5, COL9A3, MNX1, PYCR1, ZNF771, KIF5C, ST14, GTF3C3, FOXG1, ZNF516, ADCK2, DUSP8, SOD1,
PSMA7, FKBP4, LZTFL1, TXNRD3, IBSP, DCTPP1, RAMP3, ARF5, HS3ST1, NINL, PSMD13, GNG4, TRPC4AP, DLX2, PDE9A, MCOLN3, MCF2L, CD52, NEIL1, SLC19A2, PLP2, DOCK1, SLC9A5, MLXIP, LRP5L,
DCP1A, CYBRD1, HLA-DMB, SNORA21, EMP1, BATF, BBOF1, PDE1B, CRYL1, CIAO2B, STK32B, ADRM1, POLR2L, RETN, SCAND2P, GABRD, COL11A2, HRK, PDIA4, STK24, IGFLR1, BCL7A, CYP2A13, ERCC3, MKRN3,
GGA2, ALOX15, GPS1, SLC67A1-AS, SULT1A2, PHB1, GORASP1, PLXNA3, CCNJ, UCHL1, DLX5, HIP1R, MREG, CALU, PSMB3, ZDHHC13, ATP6V0E2, MMP14, SLC35G2, TPD52L2, FOLR2, GLUL, RXYLT1, KDM7A, DCUN1D2,
XYLB, PDSS1, TCEAL9, SGK2, GDE1, COMT, TWF2, RAB31, PDK3, ACADS, BMP1, ZNF280A, H2AC25, CD28, OGFR, SASH1, MAPRE2, AMFR, MATN4, FOXC1, AHSA1, GCNT3, MXRA7, TRMT2B

Gene set: BRD-K56562541
